Organism: Homo sapiens
Source: Enrichr library FANTOM6 lncRNA KD DEGs (part 1 of 2)
Set type: genes differentially expressed after knockdown, knockout, mutation or overexpression of the named gene
Resource: https://fantom.gsc.riken.jp/6/

Up-regulated or higher (2671):
AAR2, AASDHPPT, ABCA1, ABCA11P, ABCB6, ABCD1, ABCE1, ABCF2, ABCF3, ABHD17B, ABHD4, ABHD5, ABRACL, ABTB1, ABTB2, ACAA1, ACOX1, ACTC1, ACTG1P24, ACTL6A, ACTN1-DT, ACVR2A, ACY1, ADA, ADAM11,
ADAMTS4, ADAMTSL4, ADAMTSL4-AS1, ADAR, ADCK5, ADGRF3, ADH5, ADI1, ADIPOR1, ADNP2, ADPRHL1, ADPRM, ADRB2, ADRM1, AEN, AFG3L2, AGPAT5, AHCTF1, AHCYL1, AHRR, AHSA2P, AIFM2, AIMP1, AIP, AIRIM,
AJUBA, AK1, AKAP8L, AKIRIN1, AKIRIN2, AKR1C1, AKR1C2, AKT1S1, ALAS1, ALDH16A1, ALDH4A1, ALDH9A1, ALDOA, ALDOC, ALG3, ALKBH2, ALKBH6, ALOX12-AS1, AMD1, AMDHD2, AMER1, AMFR, AMMECR1L, AMOTL2, AMPD2,
AMPD3, ANKHD1-EIF4EBP3, ANKRD23, ANKRD37, ANKRD39, ANKRD40, ANKRD42, ANKRD42-DT, ANKRD46, ANKRD54, ANKRD9, ANKZF1, ANO7, AP3M2, AP5B1, AP5M1, AP5Z1, APBB3, APCDD1L-DT, APEH, APMAP, APOBEC3G, APOE, APOL1, APOL2,
APTR, ARAP1, ARF4-AS1, ARHGAP17, ARHGEF19, ARHGEF25, ARHGEF7, ARK2N, ARL4D, ARL5B, ARL6IP1, ARL8A, ARMC5, ARMCX1, ARMCX3, ARMCX5, ARPC5, ARPC5L, ARPP19, ARRDC2, ARRDC3, ARRDC4, ASB16-AS1, ASB6, ASF1A,
ASH1L-AS1, ASNSD1, ASTE1, ATF3, ATF5, ATG12, ATG16L1, ATG4A, ATG4D, ATG9A, ATMIN, ATOSA, ATOSB, ATP1B1, ATP6AP1, ATP6V0B, ATP6V0C, ATP6V0D1-DT, ATP6V0E1, ATP6V1A, ATP6V1B2, ATP6V1D, ATP6V1E1, ATP6V1F, ATP6V1G1,
ATXN1L, ATXN2L, ATXN7L2, ATXN7L3, ATXN7L3B, AUP1, AVPI1, AZI2, AZIN1, B3GALT6, B3GNT2, B3GNT8, B4GALNT1, B4GALT3, B4GALT4, BACC1, BAG1, BAG3, BAG5, BAHD1, BAIAP2, BAK1, BANP, BATF2, BBC3,
BCAP31, BCAR1, BCAS2, BCL10, BCL2L11, BCL2L12, BCL2L2, BCL2L2-PABPN1, BCL6, BCLAF1, BCORL1, BDKRB1, BEST1, BFSP1, BIN1, BLCAP, BLOC1S2, BLOC1S3, BLTP2, BMF, BNIP3, BNIP3L, BOLA3-DT, BORCS6, BPGM,
BRD2, BRD4, BRF2, BRIX1, BRMS1, BRMS1L, BRPF1, BRPF3, BRWD3, BSDC1, BTAF1, BTG1, BTN2A1, BUB3, BYSL, BZW1, C11orf71, C12orf60, C14orf132, C14orf93, C17orf100, C17orf114, C18orf32, C1D, C1orf122,
C1orf216, C1orf52, C1S, C2, C2CD2L, C2orf69, C3orf52, C5orf24, C6orf47, C6orf62, C8orf58, C8orf76, C9orf43, C9orf72, CABYR, CACFD1, CACNB1, CACNB3, CACYBP, CALHM5, CAMLG, CAMSAP1, CAND1, CANT1, CAP1,
CAPN1-AS1, CAPN10, CAPN10-DT, CAPN15, CARD19, CARD6, CARD9, CASKIN2, CASP12, CASP3, CATSPERG, CBLL1, CBLL1-AS1, CBX4, CBX6, CCDC112, CCDC117, CCDC12, CCDC121, CCDC137, CCDC144A, CCDC150, CCDC186, CCDC28A, CCDC32,
CCDC47, CCDC59, CCDC77, CCDC86, CCDC9, CCDC97, CCL26, CCNB1IP1, CCND3, CCNDBP1, CCNE2, CCNG2, CCNK, CCNL1, CCNT1, CCNT2, CCR10, CCSAP, CCT2, CCT3, CCT5, CCT6A, CCT6A2P, CCT7, CCT8,
CD164, CD274, CD2BP2, CD2BP2-DT, CD55, CD68, CDAN1, CDC25A, CDC34, CDC37, CDC37L1, CDC42SE1, CDC5L, CDCA5, CDH24, CDIPT, CDIPTOSP, CDK1, CDK13-DT, CDK16, CDK2AP1, CDK5R1, CDK9, CDKN1A, CDKN1C,
CDKN2AIP, CDKN2B, CDNF, CDR2, CEBPB, CEBPG, CEBPZ, CELSR3, CEMIP2, CENPC, CENPL, CENPT, CEP120, CEP170B, CEP76, CEP95, CERS2, CERT1, CHAC1, CHCHD7, CHCT1, CHD1, CHD1-DT, CHERP, CHM,
CHMP1B, CHMP4B, CHMP5, CHMP7, CHORDC1, CHUK, CIAO2A, CIART, CIC, CIDECP1, CILP2, CIMIP2A, CIMIP2B, CIPC, CIRBP-AS1, CKB, CKS2, CLCF1, CLCN2, CLCN5, CLDN12, CLDND1, CLIP3, CLK1, CLK3,
CLK4, CLN8, CLP1, CLPB, CLU, CLUH, CMAS, CMTM3, CNBD2, CNBP, CNIH1, CNIH3, CNN3, CNNM2, CNNM3, CNNM4, CNOT1, CNOT12, CNOT3, CNOT8, CNOT9, CNP, CNPPD1, COA6, COA7,
COASY, COG3, COIL, COMMD5, COMMD8, COPB2-DT, COPS2, COPS5, COQ10A, COQ10B, COQ8A, CORO1A, CORO1B, COX10-DT, COX14, COX19, COXFA4, CPEB1, CPEB2, CPEB2-DT, CPEB4, CPNE1, CPSF7, CREB3, CREBRF,
CREG1, CREM, CRIPT, CRLF1, CRTC2, CRY2, CRYAB, CRYM, CSAD, CSE1L-DT, CSK, CSKMT, CSNK1E, CSRNP1, CSRNP2, CSTB, CTC-338M12.4, CTC1, CTCF-DT, CTDP1, CTH, CTSD, CTSK, CTU1, CUL4B,
CUZD1, CYB561A3, CYB5R1, CYB5R4, CYBC1, CYP51A1, DANCR, DAXX, DAZAP2, DBF4, DBNDD2, DBR1, DCAF13, DCAF15, DCAF16, DCAF5, DCAF8, DCLRE1B, DCP2, DCTN5, DCUN1D2, DCUN1D3, DCXR, DDAH2, DDIAS,
DDIT3, DDRGK1, DDX18, DDX20, DDX21, DDX24, DDX27, DDX3X, DDX3Y, DDX54, DDX55, DDX59-AS1, DECR2, DEDD2, DEPP1, DESI1, DGAT1, DGKI, DHRS7, DHX15, DHX30, DHX34, DHX36, DHX38, DHX58,
DIMT1, DIPK2A, DKKL1, DLG2, DLST, DLX2, DNAJA1, DNAJA2, DNAJB1, DNAJB14, DNAJB2, DNAJB4, DNAJB6, DNAJB9, DNAJC25, DNAJC25-GNG10, DNAJC27, DNAJC27-AS1, DNAJC3-DT, DNAJC9, DNAJC9-AS1, DNHD1, DNLZ, DNPEP, DNTTIP2,
DOHH, DOK4, DOLPP1, DPH2, DPH3, DPP3, DPP7, DPY19L3-DT, DRAM2, DRC10, DTX3L, DUSP1, DUSP18, DUSP28, DUSP3, DUSP5, DVL1, DVL2, DVL3, DYNC1LI1, DYNLL2, DYRK3, DYRK3-AS1, E4F1, EAF1,
EAF2, ECE2, ECM1, EDA2R, EDC4, EDEM1, EED, EEF2, EFCAB13, EFCAB14, EFNB2, EGFL7, EGLN2, EHMT2, EI24, EID2, EIF1AD, EIF1AX, EIF1B, EIF2S3, EIF3D, EIF3J-DT, EIF4A1, EIF4A1P4, EIF4A3,
EIF4EBP3, EIF4G1, EIF5, EIF5A2, EIF6, ELAC2, ELF4, ELK1, ELL, ELL3, ELMO2, ELOA, ELOF1, ELOVL1, EMC1-AS1, EMC8, EML3, ENDOG, ENGASE, ENO2, ENO3, ENTPD1-AS1, ENTR1, ENTREP3, ENY2,
EOGT, EPC1, EPHA2, EPHB3, EPHX1, EPM2A-DT, EPM2AIP1, ERCC5, ERCC6, EREG, ERF, ERI2, ERN1, ERO1B, ERRFI1, ERVK3-1, ESCO2, ESM1, ESS2, ETF1, ETV3, ETV7, EVI2B, EXO5, EXOC7,
EXOC8, EXOSC10-AS1, EXOSC2, EXOSC5, EXOSC6, FAAP24, FABP3, FADS1, FAM117A, FAM120A, FAM174A, FAM174C, FAM180A, FAM217B, FAM219A, FAM222A, FAM24B, FAM32A, FAM50B, FAM53B, FAM76B, FAM89B, FAM91A1, FANCE, FANCG,
FASN, FASTKD4, FASTKD5, FAU, FBRS, FBXL12, FBXL3, FBXL6, FBXL9P, FBXO10, FBXO22, FBXO3, FBXO30, FBXO31, FBXO33, FBXO45, FBXO46, FBXO6, FBXO7, FBXW5, FBXW7, FCHSD1, FCRLA, FDXACB1, FDXR,
FEM1A, FEM1B, FEM1C, FERMT3, FES, FGFR1OP2, FICD, FILIP1L, FIZ1, FKBP4, FKBPL, FLCN, FLII, FNBP1L, FNBP4, FOS, FOSB, FOXD2, FOXL2NB, FOXO4, FOXP4, FRAT2, FRG1, FRZB, FSAF1,
FTCD, FTH1, FTH1P2, FTL, FTSJ3, FUBP1, FURIN, FUS, FXR1, FXR2, FZD4, FZR1, G3BP2, GAB1, GABARAPL1, GABARAPL2, GABBR1, GABPA, GADD45A, GADD45B, GADD45G, GAN, GAPDH, GARIN5B, GARRE1,
GAS2L1, GAS5, GATA2, GBA1LP, GBA2, GCC1, GCLC, GCLM, GDF11, GDF15, GDF9, GDI1, GEMIN4, GET4, GFUS, GGN, GHDC, GHITM, GID8, GIGYF1, GIN1, GIPC2, GLA, GLMN, GLOD4,
GLRX, GLRX2, GLS, GLT1D1, GLUD1P3, GLUL, GM2A, GMFB, GNAS, GNE, GNG8, GNL3, GNPDA1, GOLGA2, GOLGA4-AS1, GOLGA7, GPAT4, GPATCH2, GPATCH3, GPCPD1, GPER1, GPN3, GPR137, GPR162, GPR3,
GPR84, GPRC5A, GPRIN1, GPS2, GPX1, GPX3, GREB1, GRIK5, GRINA, GRN, GRPEL1, GRPEL2, GRWD1, GSK3A, GSKIP, GSR, GSTM1, GSTP1, GTF2A1, GTF2B, GTF2E1, GTF2F1, GTPBP2, GUCD1, GZF1,
H2AZ1, H3-3A, H3-3B, HACL1, HAPSTR1, HARS2, HAUS3, HAUS8, HBEGF, HBP1, HCCS, HCG11, HCG25, HCG27, HCP5, HCST, HDAC1, HDAC10, HDAC11, HDAC3, HDAC4-AS1, HDGF, HDIP1, HECA, HECTD3,
HELB, HELQ, HELZ2, HERPUD1, HES1, HES6, HEXIM2, HIP1R, HK2, HLA-C, HLA-DMA, HLA-F-AS1, HMGCR, HMGN4, HMGXB3, HMOX1, HNRNPA1L3, HNRNPAB, HNRNPF, HNRNPUL2-BSCL2, HOXA3, HOXA6, HOXA7, HOXA9, HOXC11,
HOXC4, HOXC6, HOXC8, HOXC9, HPDL, HPS5, HPS6, HROB, HS1BP3, HSD3B7, HSF2, HSP90AA1, HSP90AB1, HSPA13, HSPA14, HSPA1A, HSPA1B, HSPA1L, HSPA2, HSPA8, HSPB1, HSPB7, HSPB8, HSPD1, HSPE1-MOB4,
HSPH1, HTATIP2, HTATSF1, HUS1, IBA57, IBA57-DT, ID2, ID4, IDH1, IDH3A, IDI1, IDS, IER2, IER3, IER5, IER5L, IFFO2, IFI30, IFITM1, IFITM10, IFRD1, IGF2BP1, IGFBP6, IGFLR1, IGHMBP2,
IK, IKZF5, IL11, IL6, IL6ST-DT, IMP3, IMPA1, IMPDH1, INAFM1, INF2, ING1, ING3, ING5, INO80B, INPP5E, INPP5F, INPPL1, INSIG1, INTS11, INTS12, INTS6, INTS6-AS1, IPMK, IPO13, IPO9-AS1,
IPPK, IRAK1, IREB2, IRF1, IRF3, IRF7, IRGQ, IRX2, ISCA1, ISCU, ISG20, ISL1, IST1, ITGB1-DT, ITPR1, ITPRIP, IZUMO4, JADE2, JAKMIP3, JKAMP, JMJD6, JMJD7, JMJD7-PLA2G4B, JOSD1, JRKL,
JSRP1, JUNB, KANSL1-AS1, KANSL1L, KANSL2, KAT2A, KAT5, KAT7, KBTBD2, KBTBD4, KBTBD7, KBTBD8, KCNAB2, KCNE4, KCNQ1OT1, KCTD10, KCTD2, KCTD21, KCTD5, KCTD6, KDM2A, KDM3A, KDM4A, KDM6B, KDSR,
KEAP1, KHDC4, KHNYN, KHSRP, KIAA0232, KIAA0930, KIAA1143, KIF20A, KIF5B, KIFC2, KIN, KITLG, KLC2, KLF11, KLF13, KLF16, KLF5, KLF9, KLHDC8B, KLHL11, KLHL15, KLHL18, KLHL21, KLHL28, KMT2B,
KMT2D, KMT5C, KPNA2, KPNB1-DT, KREMEN2, KRI1, KRT34, KRT7, KRT80, KRT8P12, KTI12, L3HYPDH, LAGE3, LAMP2, LAMTOR3, LAP3, LAPTM4B, LARP4B-DT, LARP6, LBR, LDAF1, LDB1, LDHB, LEO1, LETM1,
LGALS3BP, LGALS8, LGI4, LIF, LIMD2, LIN37, LINC-PINT, LINC00174, LINC00570, LINC00662, LINC00673, LINC00857, LINC00863, LINC00910, LINC00960, LINC01089, LINC01128, LINC01270, LINC01273, LINC01303, LINC01376, LINC01619, LINC01629, LINC01732, LINC01816,
LINC01970, LINC02021, LINC02381, LINC02432, LINC02561, LINC02693, LINC03014, LINS1, LIPT1, LIX1L-AS1, LMBR1L, LNCOC1, LOC100128966, LOC100134368, LOC100289361, LOC100505915, LOC100506235, LOC100507156, LOC100996842, LOC101927702, LOC101928053, LOC101928160, LOC102725254, LOC105274304, LOC105371348,
LOC105371592, LOC105371814, LOC105371824, LOC105373378, LOC105374811, LOC105378663, LOC124900177, LOC124900180, LOC124900469, LOC124903002, LOC124904154, LOC124909446, LOC344065, LOC344967, LOC401312, LOC642361, LOC644135, LOC644656, LOC652276, LOC731157, LOC93622, LONRF1, LPCAT1, LPIN3, LPXN,
LRFN4, LRIF1, LRP12, LRP4-AS1, LRP5L, LRP8, LRRC28, LRRC57, LRRC58, LRRC74BNL, LRRC8E, LRWD1, LSM10, LSM14B, LTBP3, LTV1, LUC7L2, LUC7L3, LUCAT1, LYAR, LYL1, LYPLA2, LYSMD2, LZTS2, LZTS3,
MACO1, MAD2L1BP, MAEA, MAFB, MAFF, MAFG, MAFK, MAGOH-DT, MALAT1, MAP1A, MAP1B, MAP1LC3B, MAP2K4, MAP2K7, MAP3K11, MAP3K12, MAP3K2, MAPK12, MAPK6, MAPKAPK5-AS1, MAPRE1, MARCHF6, MARCKSL1, MARK2, MARS2,
MAT2A, MAT2B, MAX, MAZ, MBD1, MBD4, MBOAT2, MCHR1, MCM3AP, MCM3AP-AS1, MCMBP, MCOLN1, MDK, MEAK7, MED10, MED17, MED19, MED21, MED26, MED28, MED31, MEF2D, MEIG1, MEPCE, METAP1,
METRN, METRNL, MEX3A, MFN1, MFSD1, MFSD11, MGST1, MIA2, MIA3, MICA, MICALL2, MICB, MIDN, MIEF1, MIEF2, MIER3, MIP, MIR137HG, MIR1538, MIR17HG, MIR191, MIR22HG, MIR3124, MIR3188, MIR3189,
MIR3190, MIR320A, MIR3613, MIR3677HG, MIR378D2HG, MIR3912, MIR4422HG, MIR4449, MIR4458HG, MIR4638, MIR4710, MIR4754, MIR5188, MIR762HG, MIS12, MKNK1, MKNK2, MKRN3, MLLT11, MLX, MMADHC, MNMIP1, MOAP1, MOB1A, MOB4,
MORC3, MOSPD1, MOSPD2, MPV17L2, MPZ, MRGBP, MRM2, MRM3, MRNIP-DT, MROH6, MRPL32, MRPL34, MRPL35, MRPL49, MRPL50, MSL1, MSL3, MSRB1, MT1X, MTA2, MTCH1, MTERF2, MTF1, MTFR2, MTHFD2,
MTMR10, MTMR9, MTPN, MTRF1L, MTSS2, MXD1, MXI1, MYD88, MYG1, MYL11, MYL12-AS1, MYL12B, MYLIP, MYNN, MYOM1, MYOM2, MYORG, MZT1, N4BP2L1, NAA50, NABP1, NABP2, NACA, NACC1, NACC2,
NADK2, NAIF1, NANOS3, NAPRT, NARS1, NAXD, NBEAL2, NBEAP2, NCBP2AS2, NCDN, NCKIPSD, NCOA5, NCR3LG1, NDEL1, NDRG4, NDST2, NDUFAF7, NDUFB9, NDUFV2-AS1, NEAT1, NECAP1, NEFM, NELFCD, NEMP1, NET1,
NEU1, NEXN-AS1, NFE2L1, NFE2L1-DT, NFE2L2, NFKB2, NFKBIB, NFKBID, NFKBIE, NFKBIZ, NFRKB, NFXL1, NGDN, NHEJ1, NHERF1, NHLRC3, NKAPD1, NKIRAS2, NKRF, NKX3-1, NMB, NMD3, NMRAL2P, NOAZFP, NOB1,
NOC2L, NOCT, NOL3, NOL4L, NOL6, NOLC1, NOP16, NOP2, NOP56, NORAD, NPAT, NPB, NPC1, NPC2, NPIPB2, NPR2, NPRL2, NPTX2, NQO1, NR1D1, NR1H2, NR2C2AP, NR4A1, NR4A2, NR4A3,
NRAS, NRIP3, NRL, NSMCE3, NSMF, NSUN2, NSUN3, NT5C3A, NT5DC4, NUCLEOLIN, NUDT14, NUDT15, NUDT21, NUDT9, NUFIP2, NUMA1, NUP50, NXF1, NXPE3, NYAP1, OAT, OAZ1, OAZ2, OCIAD2, ODAD1,
ODC1, OFD1, OGA, OGFOD2, OGFR, OGFRL1, OLMALINC, OPLAH, ORC6, ORMDL1, OSER1, OSER1-DT, OSGIN1, OTUD1, OTUD3, OTUD4, OTUD5, OTUD6B-AS1, OXSR1, PABPC4, PAF1, PAFAH1B2, PALM3, PAPOLG, PAQR3,
PARD6G-AS1, PARP10, PARP3, PARP6, PATL1, PATL2, PATZ1, PAXBP1, PBDC1, PBXIP1, PCAT29, PCBP1-AS1, PCBP4, PCDH9, PCDHB2, PCDHB7, PCDHB9, PCDHGA10, PCDHGB6, PCDHGC5, PCF11, PCGF1, PCNX3, PCSK5, PCYOX1,
PCYT1A, PDCD10, PDCD11, PDCD2, PDCD6, PDCD6IP-DT, PDCL, PDE12, PDGFA, PDHX, PDLIM4, PDP2, PDRG1, PDXP, PEDS1, PEDS1-UBE2V1, PELI3, PELO, PER1, PES1, PEX16, PEX19, PEX5, PFKFB3, PFKM,
PGAM1, PGAM5, PGBD2, PGBD4, PGF, PGK1, PGM2, PGRMC1, PHAX, PHETA1, PHF1, PHF13, PHF23, PHF5A, PHLDA2, PHTF1, PI4K2A, PIAS3, PIAS4, PIGH, PIK3IP1, PIK3IP1-DT, PIK3R3, PIM2, PIM3,
PIP4P1, PIP4P2, PIPOX, PISD, PKP3, PLA2G15, PLA2G4B, PLAA, PLAGL2, PLAT, PLCB3, PLCD3, PLCG1, PLCH2, PLD6, PLEKHA3, PLEKHB2, PLEKHF1, PLEKHG3, PLEKHG4, PLEKHH3, PLEKHN1, PLEKHO1, PLEKHO2, PLIN2,
PLK2, PLK3, PLPP2, PLPPR2, PLRG1, PLS3-AS1, PLSCR4, PLXNB2, PLXNB3, PLXND1, PMAIP1, PMEL, PMS2CL, PNMA1, PNN, PNO1, PNP, PNPLA2, PNPLA3, PNPLA7, PNPLA8, PNRC1, PNRC2, POGLUT1, POLDIP2,
POLE3, POLG, POLM, POLN, POLR1G, POLR2A, POLR2B, POLR2C, POLR2H, POLR2M, POLR3K, POLRMT, POMK, POMP, POMT2, POP1, POPDC1, PORCN, POU2F1, PPAT, PPID, PPIF, PPM1A, PPM1D, PPME1,
PPP1CC, PPP1R10, PPP1R15A, PPP1R15B, PPP1R18, PPP2CA, PPP2R1A, PPP2R1B, PPP3R1, PPP5D1P, PPT1, PPT2, PQBP1, PRCC, PRDM10, PRDM4, PRDX1, PRDX5, PRELID3A, PRELID3B, PRICKLE3, PRKAA1, PRKAB1, PRMT5, PRMT7,
PRNP, PROCA1, PROCR, PROSER1, PRP4K, PRPF4, PRR13, PRR14, PRR3, PRRG2, PSAP, PSG8-AS1, PSKH1, PSMA3, PSMA4, PSMA7, PSMB1, PSMB2, PSMB4, PSMB7, PSMB8, PSMC1, PSMC3, PSMC4, PSMC5,
PSMC6, PSMD11, PSMD12, PSMD14, PSMD2, PSMD3, PSMD6, PSME1, PSME2, PSME3, PSPC1, PSTK, PTGES, PTGS2, PTMA, PTP4A1, PTPDC1, PTPN23, PTPRH, PTS, PUS3, PVR, PWP1, PWP2, PWWP2A,
PWWP2B, PYGB, PYURF, QARS1, QSOX1, QTRT2, R3HCC1L, RAB11FIP2, RAB11FIP5, RAB12, RAB14, RAB21, RAB24, RAB2B, RAB34, RAB35, RAB3A, RAB3IL1, RAB43, RAB5C, RAB5IF, RAB9A, RABGGTA, RABGGTB, RABIF,
RAD51AP1, RAE1, RAET1G, RALGDS, RAMAC, RANBP2, RANBP3-DT, RAP2A, RASD1, RASSF8, RBAK, RBBP6, RBCK1, RBM12, RBM12B, RBM14, RBM14-RBM4, RBM15, RBM15-AS1, RBM22, RBM23, RBM24, RBM25, RBM26, RBM26-AS1,
RBM38, RBM39, RBM4, RBM48, RCC1, RCC2, RCHY1, RDH10, RDH11, RECQL, RELA, RELL2, RELT, REPIN1, RER1, RESF1, RETREG2, RETSAT, RFK, RFX3-DT, RFXAP, RGL2, RGPD5, RGPD8, RGS3,
RGS4, RHBDD2, RHBDF1, RHCE, RHEB, RHEBL1, RHOB, RHOF, RHOG, RHOQ, RIC8A, RILP, RIOK2, RIOK3, RIOX1, RIPOR1, RIT1, RLIG1, RLIM, RLIMP3, RMND5A, RN7SL111P, RN7SL546P, RN7SL569P, RNA5SP146,
RND3, RNF103, RNF111, RNF113A, RNF114, RNF122, RNF139-DT, RNF145, RNF167, RNF187, RNF19B, RNF20, RNF215, RNF227, RNF25, RNF40, RNF44, RNF6, RNF7, RNFT1, RNMT, RNU1-1, RNU1-18P, RNU1-27P, RNU4-1,
RNU4-2, RNU4ATAC, RNU5A-1, RNU5B-1, RNU5E-1, RNU5E-4P, RNU5E-6P, RNU6-2, RNU6-9, RNU6ATAC, RNU7-1, RNVU1-15, RNVU1-6, ROGDI, ROM1, RPAP3, RPF2P1, RPL17-C18orf32, RPL21P98, RPL23AP65, RPL23P2, RPL32P3, RPLP1, RPP14, RPP21,
RPP25, RPP38, RPRD1B, RPS3AP26, RPS4XP16, RPS6KB1, RRAGB, RRAGC, RRM2B, RRN3, RRN3P2, RRN3P3, RRP1, RRP8, RRP9, RSAD1, RSBN1, RSL1D1, RSL24D1, RSRC2, RSRP1, RTCA, RTL5, RTP4, RUNDC3A,
RUSC1, RUSC1-AS1, RWDD1, RXRB, S100A13, SACK1G, SACM1L, SAFB2, SAP18, SAP30L, SAP30L-AS1, SAR1A, SARAF, SART3, SAT1, SAXO1, SBDS, SBDSP1, SBNO1-AS1, SBSN, SCAF1, SCAMP2, SCARF2, SCIRT, SCML1,
SCO1, SCOC, SCPEP1, SDAD1P1, SDCBP, SDCBP2, SDE2, SDF2, SEC14L2, SEC23A-AS1, SEC24B, SEC61A2, SEC61G-DT, SECISBP2L, SELENOI, SELENOK, SELENOM, SELENOO, SELENOS, SELENOT, SEMA6C, SENP5, SEPHS2, SERINC1, SERINC3,
SERPINB10, SERPINB8, SERPINI1, SERTAD1, SERTAD3, SESN2, SETD1A, SETD1B, SETD9, SF1, SF3A2, SF3B1, SF3B4, SFXN5, SGK1, SGPL1, SH2B3, SH2D5, SH2D6, SH3TC1, SHC1, SHC3, SIAH1, SIK1, SIN3B,
SIRT1, SIRT7, SKI, SKIC2, SKIDA1, SKP1, SLC10A3, SLC12A4, SLC15A3, SLC15A4, SLC16A1, SLC16A14, SLC16A3, SLC16A6, SLC19A2, SLC1A5, SLC23A3, SLC25A1, SLC25A19, SLC25A22, SLC25A24, SLC25A25, SLC25A32, SLC25A4, SLC25A44,
SLC25A51, SLC26A10P, SLC26A6, SLC29A1, SLC29A3, SLC2A3, SLC2A8, SLC30A1, SLC31A2, SLC34A3, SLC35A4, SLC35E4, SLC35G1, SLC38A2, SLC38A6, SLC38A7, SLC39A1, SLC39A6, SLC3A2, SLC41A1, SLC43A2, SLC44A2, SLC45A4, SLC46A3, SLC48A1,
SLC49A3, SLC49A4, SLC4A1AP, SLC4A2, SLC52A2, SLC5A6, SLC61A1, SLC66A1, SLC67A1, SLC6A6, SLC6A8, SLC71A1, SLC75A1, SLC7A11, SLC7A5, SLC7A5P1, SLC8B1, SLC9A1, SLC9A3-OT1, SLFN12, SLU7, SMARCD1, SMC2-DT, SMCR8, SMG1P1,
SMG8, SMIM10L1, SMIM14-DT, SMIM3, SMNDC1, SMOX, SMPD2, SMPD3, SNAI1, SNAPC2, SNHG1, SNHG11, SNHG12, SNHG15, SNHG19, SNHG20, SNHG21, SNHG25, SNHG3, SNHG5, SNHG7, SNIP1, SNN, SNORA13, SNORA26,
SNORA51, SNORA57, SNORD104, SNORD12C, SNORD13, SNORD35B, SNORD42B, SNORD55, SNORD60, SNORD84, SNRNP25, SNRNP27, SNRNP48, SNRPB, SNRPD3, SNW1, SNX16, SNX33, SNX9, SOCS4, SOD1, SOD2, SOWAHC, SP100, SP110,
SPACA6, SPAG4, SPART, SPART-AS1, SPATA2, SPATA20, SPCS2, SPCS3, SPHK1, SPINDOC, SPON2, SPP1, SPR, SPRED1, SPRING1, SPRY4, SPSB3, SPTY2D1, SQSTM1, SRC, SRCAP, SRD5A1, SREBF1, SREK1, SRGN,
SRP14, SRP19, SRPRA, SRPRB, SRRM2-AS1, SRRM3, SRRT, SRSF5, SRSF6, SRXN1, SS18L2, SSB, ST6GALNAC4, STAG2-AS1, STAM-DT, STAP2, STARD3NL, STARD5, STARD7, STARD8, STAT4-AS1, STC1, STEAP1, STING1, STK24,
STK26, STK38L, STK4-DT, STOM, STRN4, STX1B, STX3, STX5-DT, STXBP3, SUGT1, SUMO3, SUPT7L, SUPV3L1, SURF2, SURF4, SURF6, SWAP70, SWSAP1, SYCP2, SYDE1, SYF2, SYNGAP1, SYNJ1, SYPL1, SYPL1P2,
SYS1, SYS1-DBNDD2, SYT11, SYVN1, SZRD1, TAF12-DT, TAF13, TAF1D, TAF7, TAFA2, TAGAP-AS1, TAMALIN, TAOK2, TAP1, TAP2, TARS1, TATDN2, TAX1BP1, TAX1BP3, TBC1D15, TBC1D20, TBC1D24, TBC1D2B, TBCC, TBCEL,
TBKBP1, TBP, TCEAL1, TCEAL9, TCEANC, TCIRG1, TCP1, TCTA, TDG, TDO2, TDP2, TDRKH, TDRP, TENT4A, TENT5B, TEP1, TEPSIN, TESK1, TET3, TEX10, TFAM, TFG, TGFB3, TGFBRAP1, TGM2,
TGS1, THAP12, THAP3, THAP5, THAP6, THAP7, THAP9, THBS3, THUMPD1, THUMPD3-AS1, TIGAR, TIGD1, TIGD7, TIMM10B, TINF2, TIRAP, TJAP1, TLCD1, TLCD2, TLCD3A, TLE3, TLNRD1, TLR4, TLR9, TM2D2,
TM2D3, TM4SF1, TMBIM1, TMBIM6, TMED5, TMEM115, TMEM120A, TMEM127, TMEM140, TMEM150A, TMEM158, TMEM164, TMEM167A, TMEM170A, TMEM179B, TMEM191A, TMEM201, TMEM202-AS1, TMEM204, TMEM208, TMEM33, TMEM38B, TMEM41A, TMEM50B, TMEM59,
TMEM62, TMEM68, TMEM70, TNFAIP1, TNFAIP2, TNFAIP8L2-SCNM1, TNFRSF10A, TNFRSF10A-DT, TNFRSF14, TNFSF13, TNFSF9, TNIP1, TNIP2, TOB1, TOE1, TOLLIP, TOLLIP-DT, TOMM20, TOMM34, TOMM5, TOMM70, TOP3A, TOPORS, TOR1A, TOR4A,
TP53BP2, TP53I3, TP53INP1, TP53INP2, TP53RK, TPCN2, TPI1, TPM3P9, TPRN, TRADD, TRAF4, TRAF6, TRAF7, TRAFD1, TRAPPC12, TRAPPC14, TRAPPC2B, TRAPPC4, TRAPPC6B, TREX1, TRIAP1, TRIM11, TRIM13, TRIM16L, TRIM21,
TRIM23, TRIM28, TRIM3, TRIM32, TRIM33, TRIM35, TRIM36, TRIM38, TRIM39, TRIM39-RPP21, TRIM4, TRIM41, TRIM52, TRIM66, TRIM68, TRIP6, TRMO, TRMT10C, TRMT112, TRMT2A, TRMT6, TRMT61A, TRMU, TRPM4, TSC22D1,
TSC22D3, TSC22D4, TSEN34, TSPAN14, TSPYL1, TSPYL2, TSSK3, TSSK6, TTC28-AS1, TTC38, TTC4, TTLL4, TTYH2, TUBA4A, TUBB2A, TUBB3, TUBG2, TUFT1, TUT7, TVP23B, TWF2, TWNK, TXLNA, TXN, TXNL1,
TXNL4B, TXNRD1, TYMP, TYRO3, TYSND1, U2AF2, UAP1L1, UBA1, UBA7, UBALD1, UBAP2L, UBE2A, UBE2D1, UBE2L6, UBE2O, UBE2Q1, UBE2S, UBFD1, UBIAD1, UBL7, UBN1, UBOX5, UBQLN2, UBR4, UBTF,
UBXN1, UBXN6, UFL1, UFSP1, UHMK1, ULBP2, ULBP3, ULK1, ULK3, UNC119, UNC50, UNKL, UPF1, UPRT, UQCC4, UQCC6, USB1, USP19, USP27X-DT, USP31, USP35, USP38, USP42, USPL1, UTP11,
UTP25, UTP3, UTP4, UVSSA, UXT-AS1, VAMP1, VAMP2, VAMP7, VARS2, VAT1, VCP, VCPIP1, VCPKMT, VDAC1, VDAC2, VGLL4, VHL, VMA12, VMA22, VPS18, VPS26A, VPS26C, VPS37B, VPS37C, VPS4A,
VRK3, VSIG10L, WASH2P, WASHC2FP, WASL, WBP11, WBP2, WDCP, WDR24, WDR26, WDR3, WDR37, WDR43, WDR45, WDR55, WDR5B-DT, WDR74, WDR77, WDR81, WDR82, WDR89, WDR91, WHAMM, WHRN, WHSC1L2P,
WIPI2, WIZ, WNT3, XDH, XKR8, YDJC, YKT6, YOD1, YPEL5, YRDC, YTHDC1, YTHDF1, YTHDF3, YWHAB, YWHAG, YWHAZ, ZACN, ZBTB24, ZBTB3, ZBTB33, ZBTB34, ZBTB39, ZBTB40, ZBTB41, ZBTB43,
ZBTB49, ZBTB5, ZBTB6, ZBTB7A, ZBTB7B, ZBTB9, ZC2HC1A, ZC2HC1C, ZC3H12A, ZC3H15, ZC3H8, ZCCHC2, ZCCHC3, ZCWPW1, ZDHHC18, ZFAND2A, ZFAND2A-DT, ZFAND4, ZFAND5, ZFAS1, ZFP28, ZFP37, ZFP69B, ZFP82, ZFTA,
ZFX-AS1, ZFYVE1, ZFYVE27, ZIK1, ZKSCAN3, ZKSCAN8, ZMIZ1-AS1, ZNF10, ZNF100, ZNF101, ZNF107, ZNF12, ZNF132, ZNF134, ZNF136, ZNF138, ZNF142, ZNF143, ZNF154, ZNF160, ZNF174, ZNF175, ZNF177, ZNF180, ZNF181,
ZNF182, ZNF189, ZNF195, ZNF197, ZNF20, ZNF200, ZNF211, ZNF219, ZNF222, ZNF223, ZNF224, ZNF225, ZNF225-AS1, ZNF226, ZNF227, ZNF230, ZNF234, ZNF235, ZNF24, ZNF251, ZNF253, ZNF254, ZNF256, ZNF260, ZNF263,
ZNF264, ZNF266, ZNF267, ZNF273, ZNF274, ZNF276, ZNF277, ZNF28, ZNF280C, ZNF284, ZNF286A, ZNF296, ZNF3, ZNF304, ZNF316, ZNF317, ZNF319, ZNF320, ZNF321P, ZNF322, ZNF329, ZNF337, ZNF337-AS1, ZNF343, ZNF35,
ZNF350, ZNF354B, ZNF383, ZNF384, ZNF385A, ZNF408, ZNF416, ZNF417, ZNF418, ZNF419, ZNF426, ZNF43, ZNF430, ZNF432, ZNF433, ZNF436, ZNF436-AS1, ZNF439, ZNF44, ZNF440, ZNF441, ZNF442, ZNF443, ZNF45, ZNF460,
ZNF460-AS1, ZNF468, ZNF470, ZNF471, ZNF473, ZNF48, ZNF480, ZNF484, ZNF485, ZNF486, ZNF490, ZNF492, ZNF493, ZNF500, ZNF502, ZNF506, ZNF510, ZNF513, ZNF517, ZNF525, ZNF526, ZNF528, ZNF528-AS1, ZNF529, ZNF530,
ZNF543, ZNF546, ZNF547, ZNF548, ZNF550, ZNF551, ZNF552, ZNF558, ZNF559, ZNF559-ZNF177, ZNF560, ZNF561, ZNF562, ZNF563, ZNF564, ZNF565, ZNF567, ZNF567-DT, ZNF568, ZNF57, ZNF574, ZNF577, ZNF582, ZNF582-DT, ZNF583,
ZNF589, ZNF592, ZNF597, ZNF598, ZNF600, ZNF611, ZNF615, ZNF616, ZNF621, ZNF622, ZNF625, ZNF627, ZNF629, ZNF646, ZNF649, ZNF66, ZNF667, ZNF668, ZNF669, ZNF671, ZNF675, ZNF680, ZNF682, ZNF687-AS1, ZNF689,
ZNF692, ZNF695, ZNF697, ZNF699, ZNF701, ZNF706, ZNF71, ZNF721, ZNF724, ZNF726, ZNF736, ZNF737, ZNF738, ZNF740, ZNF746, ZNF761, ZNF763, ZNF765, ZNF767P, ZNF768, ZNF77, ZNF770, ZNF771, ZNF772, ZNF773,
ZNF774, ZNF775, ZNF776, ZNF778, ZNF783, ZNF784, ZNF785, ZNF789, ZNF79, ZNF790-AS1, ZNF799, ZNF800, ZNF805, ZNF808, ZNF814, ZNF816, ZNF816-ZNF321P, ZNF823, ZNF829, ZNF830, ZNF84, ZNF844, ZNF845, ZNF85, ZNF850,
ZNF852, ZNF878, ZNF880, ZNF888, ZNF90, ZNF91, ZNF92, ZNF93, ZNFX1, ZPR1, ZRSR2, ZSCAN12, ZSCAN2, ZSCAN20, ZSCAN21, ZSCAN26, ZSCAN29, ZSCAN32, ZSCAN9, ZSWIM1, ZW10

Down-regulated or lower (3105):
ADAMTS13, DCLK1, OAF, GLIPR2, ITGA5, PCNX1, RNF144A, FIGN, SPOCD1, ELFN1, NAALADL2, CEP78, ATP5F1C, SLC38A9, CTDSPL, MRGPRF-AS1, ZBTB20, ERCC8, DRC4, NAV2, AGFG2, CNDP2, XRN1, PLEKHG1, CDH4,
TCF7L1, NBEAL1, IGF2BP3, DDAH1, SAMD5, RFFL, H3C12, XRCC4, EEF1D, WNT2, RAPGEF1, CBY1, IL13RA1, CHD6, GLE1, PTK2, DTD2, SCRN2, CCNB2, RNF157, CSNK1G3, TIMM9, CHSY3, CDC42BPA, SEC31B,
STX18-AS1, ZNF678, LOC105376156, PCED1B, FBN2, SCRN3, NID1, MIR3143, ALG8, FBXO27, MYO9B, ARPC3, ORAI3, RCOR3, CWC27, MIR4435-2HG, NSD3, LOC107984948, VKORC1L1, MPST, STIMATE, RAB18, RADIL, HNRNPD, PTPRM,
PRKDC, GCNT1, ZNF839, MLLT3, DOCK7, LINC00517, DGUOK-AS1, NEK1, SLC25A12, C21orf58, RBL2, RPTOR, NSD1, NAGLU, ARID3B, PRKCZ, PRIM1, ELP4, LOC105375519, N4BP2, TMOD3, NCEH1, ADAMTS19, TMCC1, RABEP2,
EVL, MIF4GD, KDELR2, NECTIN2, LARS2, TCTN2, MICOS10, MPV17, DCAF7, ADCK1, FOXF1, APBA2, MEIS3, EVC2, XPNPEP3, CD47, NTHL1, TYK2, NSRP1, HTR2B, LAMA3, NOVA1, FBXL8, LHPP, CENPH,
CDO1, PEX11B, TRO, CDK17, TNFRSF6B, MID1, ZER1, SAMD12, ZBED3, KAT2B, MNS1, HIBCH, KDM1B, PLD3, RTF1, DNAJC16, JAM2, LINC00327, FAM86DP, ZNF385D, PAK3, INPP4A, MAN1A2, FLVCR1-DT, POLR3GL,
NCOA1, EIF2B3, ZNF605, ARHGAP1, TNFRSF11B, NALF1, MGST3, HP1BP3, PDIA3, DHX32, PAX8, PTPN3, PRTG, MPHOSPH6, TOM1L2, OSBPL10, PDSS2, CBX5, TMEM98, JPT2, TMEM120B, PGAP1, FAT1, PRH1-TAS2R14, GCA,
ATG7, ZFPM2, XPO1, AXL, CHST14, IGF1R, ECH1, ARHGAP35, MAMDC2, RRP36, UBE2D2, ARPIN, BLVRA, HOOK3, ZNF334, CARS1, ZNF573, ZNF594-DT, POU2F2, ZNF747, ARFGEF1, CSE1L, SAMD3, CERS4, PLEKHA8P1

Gene set: RAB30-AS1-ASO_G0246067_AD_06-DEGs
